SANT-1
Homo sapiens, Enrichr library LINCS L1000 Chem Pert Consensus Sigs

Set type: genes differentially expressed after treatment with a drug or compound
Resource: https://maayanlab.cloud/sigcom-lincs/#/Download

Up-regulated or higher (250):
ABCA1, ABCF1, ACKR1, ACKR3, ACLY, ADAMTS1, ADCY9, ADGRL2, ADIPOQ, ADIRF, AGR2, AK4, AKR1B10, AKR1C1, AKR1C2, AKR1C3, ANPEP, ARL4C, ATP9A, BARD1, BICC1, BLMH, BRD7, BTG3, C1QTNF3,
C2CD2, CA12, CADM1, CAP2, CARMIL1, CCL2, CD34, CD36, CD93, CDC42, CDCA4, CDK2, CDKN2C, CENPE, CENPF, CGA, CIAPIN1, CIDEA, CIDEC, CLU, CNN1, COBLL1, COL4A6, COL6A3, COLEC12,
COX7A1, CPA3, CPB1, CRIP1, CRNKL1, CRYAB, CTPS1, CTSC, DAB2, DACH1, DCPH1, DCTPP1, DEPTOR, DES, DHDDS, DHRS3, DIXDC1, DNAJB6, DNMT3B, DPT, DUSP3, EIF5B, EML1, ERC1, ESR1,
EZR, F13A1, FABP4, FAM171A1, FBLN1, FCER1A, FCER1G, FGF13, FGF2, FGFR1, FHL1, FOXF1, FRZB, FUCA1, GABRE, GINS2, GLIPR1, GNAL, GNG11, GPC3, GREM1, HELLS, HEY1, HILPDA, HK2,
HNRNPAB, HSPA14, HSPB7, IFITM1, IFITM3, IFRD2, IGFBP5, IL1R1, IMP3, IMPA2, KAT6A, KCNJ15, KDM5D, KIF20A, LAMP5, LEP, LITAF, LMNB1, LPAR6, LRIG1, LSM1, LYZ, MAMLD1, MAN2A1, MAP4K4,
MCM6, MDFIC, MECOM, MFAP4, MGLL, MGP, MMD, MN1, MRPL15, MUC5AC, MYOC, MYRF, NANOG, NDUFAB1, NEK3, NQO1, NREP, NTS, NUDT9, NXN, NXT1, PARP1, PBX1, PCBP1, PCLAF,
PCNA, PDZRN3, PEX11A, PFKFB3, PGAM1, PGC, PHACTR2, PIK3R4, PIP, PIP4K2A, PITX1, PLAAT3, PLIN1, PLOD2, POGLUT2, PPIF, PPP1R1A, PPP1R3C, PPP2R3A, PRB3, PRC1, PROCR, PROM1, PSCA, PSMD11,
PTGIS, PTPRD, PTPRM, PTPRN2, RAB4A, RANBP2, RARRES1, RBP4, RBPMS, REEP1, REG1A, REG3A, RGS1, RNASE1, RPS4Y1, S100A9, SAMSN1, SASH1, SCARA3, SDC2, SELENBP1, SELENOT, SEMA6A, SERPINB2, SETBP1,
SFRP1, SH3BP4, SLC2A3, SLCO4A1, SMAD3, SNCAIP, SNRPB, SNRPB2, SNRPG, SORBS1, SOX9, SPHK1, SPINK5, SPON1, SRC, SRSF7, STK39, SYCP2, TBL1X, TCN1, TFF1, TFF2, TFF3, TFPI, TFPI2,
TGFBI, THAP11, THBD, THBS1, TIMM8B, TLR4, TM4SF1, TMEM185B, TMSB15A, TNC, TNFRSF11B, TOX3, TPBG, TPSAB1, TRPS1, TUBB, TULP3, TXNDC15, TXNDC9, TYMS, TYROBP, UNC13B, VCAN, WDR1, WNT5A

Down-regulated or lower (244):
ACSL3, ACSL5, ACTA2, ADD3, ADGRG2, AEBP1, AHCYL2, ALDH5A1, ALOX5, ANGPT1, ANP32E, AOX1, ARG1, ARHGAP29, ASNS, ASS1, ATF4, AZIN1, AZU1, BGN, BIK, BSCL2, C9, CAV2, CD46,
CD55, CD58, CD81, CDH1, CDK14, CEMIP, CES2, CFHR4, CHAC1, CHI3L1, CHPT1, CHST11, CLCN3, CLDN7, CLEC11A, CLIC5, COCH, COL4A3, COLEC11, COMT, CPM, CRISPLD2, CRP, CSGALNACT2, CTH,
CXCL10, CXCL13, CXCL9, CYP4F3, CYP51A1, DDAH1, DDIT4, DKK1, DLK1, DNAJC12, DNAJC6, DPYD, EAF2, EHD3, EHF, EPS15, ETV5, EXT1, FABP7, FADS2, FAM111A, FAM3C, FAM8A1, FAS, FGL1,
FTH1, GADD45A, GALNT3, GC, GCH1, GGCT, GGH, GLG1, GNAQ, GPM6A, GPR87, GRB7, GSAP, HAL, HMGCS1, HSD17B12, HSD17B6, HTATIP2, IDH1, IFI27, IFIT2, IFIT5, IFRD1, IGF2BP3, IGFBP1,
IGFBP2, IGLL1, IKZF1, IL32, IRS2, ITGA3, JAG1, JUNB, KLF2, KLF5, KLHDC10, KLHL2, KLK10, KLK5, KRR1, KRT14, KRT5, LAMC2, LEF1, LY75, LYPD1, MAGEA12, MAGEA3, MAGEA6, MAP3K5,
MBNL2, ME1, MICALL2, MME, MMP12, MSMO1, MT1G, MT1HL1, MT1M, MT1X, MYB, NAMPT, NBPF10, NFATC3, NPL, NT5E, OAS1, OSBPL3, OSBPL9, PACSIN2, PADI2, PAH, PALLD, PARP8, PAWR,
PBX3, PCDH9, PDGFA, PDP1, PDZD8, PELI1, PFKM, PIEZO1, PIN1, PIP5K1B, PLA2G4C, PLD3, PNMA2, PON1, PON3, POU2AF1, PPP2R5E, PPP3CA, PRG2, PRKAR1A, PRKCA, PRTN3, PRUNE2, PSPH, PTP4A1,
PTPRE, PTPRZ1, PTX3, RAB25, RABGAP1L, RAPGEF2, RCAN1, RDH11, RELB, RHOC, RIMBP2, RNASE2, RND3, RNF6, RPS6KA2, RTCA, RUBCNL, RUNX1, RXRA, SAMD4A, SARAF, SCG2, SCLY, SCPEP1, SDCBP,
SERPINA3, SERPINA5, SGPP1, SH3YL1, SLC26A2, SLC3A2, SLC6A1, SLC7A5, SMAD2, SMG7, SNAI2, SNX10, SORBS2, SORD, SOX10, SPAG1, SRD5A1, SREBF2, SRPK2, ST13, STAR, SUN1, TBC1D4, TCL1A, TCTA,
TDO2, TES, TMEM106B, TMEM176B, TP63, TRAP1, TSPAN8, TUBB2B, TXLNA, VEGFA, VWA8, WASF1, WASHC4, WT1, YBX3, YES1, ZBED2, ZMYM2, ZSWIM8
